Gene set: CPC006 A375 24H-nutlin-3-44.4
Species: Homo sapiens
Database: Enrichr library LINCS L1000 Chem Pert
Set type: genes differentially expressed after treatment with a drug or compound
Resource: https://clue.io/

Up-regulated or higher (151):
AAMDC, AASS, ABI2, ACSF2, ACTL7A, ADSL, AK2, AKAP13, AKR1B1, AKR1C2, AMHR2, ANGPT2, AP1S1, ARHGAP28, ARHGEF3, ARL4A, ARPC2, ASB4, ASRGL1, ATF1, ATP1B1, ATP2B1, ATXN10, BRD3OS, BTF3P11,
C5, CALU, CBLL1, CCDC144A, CCDC177, CCHCR1, CDH3, CDH6, CEP76, CFLAR, CHMP4A, CLCNKB, CLDN18, CPD, CRTC1, CYP2E1, CYP4B1, DCAF11, DDB2, DDX18, DDX28, DDX31, DGCR6L, DNM1L, DNMT1,
DNMT3L, DTNA, DTX2, DUSP22, EDA, EDEM3, EI24, ELAVL2, ENC1, ENDOU, ESR1, FBLN1, FOXC2, FOXI1, FOXL1, GDF10, GGCX, GMDS, GNL3L, GSAP, HACL2, HAVCR1, HLF, HNRNPAB, HNRNPH3,
HSPA1L, HTR3A, HUNK, IFNGR1, IFT122, IFT74, IL6ST, INF2, ING1, IRS4, ITGB1BP1, ITPR1, ITSN1, KATNA1, KBTBD2, KCNN4, KIF18B, LOC145678, MAGI1, MAGOHB, MAP2K2, MAPRE3, MARS1, MEIS3P1, MOCS2,
MPC2, MT1G, MTMR7, NBR1, NCR3, NFKBIB, NOX4, NPM1, NR1H2, NSUN5, NT5C, NTRK2, NUP214, OAT, OCEL1, P4HTM, PAX4, PCNA, PICALM, PIP, PIP4K2A, PKP3, PLCE1, PPCDC, PPFIBP2,
PPP2R5D, PRPF40A, PTK2B, QKI, RBKS, RPAIN, RTN3, SLC27A3, STAT3, STXBP1, TAPBPL, TBC1D1, TCERG1, TCP11L1, TGFB2, TGFBR2, TJAP1, TMEM161A, TP53, TPI1, TXNRD1, UBR7, VAMP3, WASHC3, YME1L1,
ZNF512B

Down-regulated or lower (294):
ABCD1, ABHD2, ACOT13, ACRV1, ACTB, ACTR5, ADAM5, ADCY1, ADCY10, ADCY2, ADGRB3, ADGRE3, ADI1, ADRB3, ADSS2, AHCYL2, AJAP1, ALAD, ALDH18A1, ALOX12, ALOX12B, AMD1, AMH, ANKHD1, ANKRD13C-DT,
ANKRD27, ANKRD36BP2, ANO10, ANXA3, ANXA5, AOAH, AP1M2, AP1S1, AP4S1, APAF1, APP, APPBP2, ARAP3, ARHGAP25, ARHGAP26, ARHGDIB, ARHGEF10, ARHGEF40, ARID1A, ARIH2, ARL1, ARL2, ARMC8, ARMC9, ARMCX5,
ARRB2, ARSB, ARSL, ASB1, ASNS, ASPH, ASTN1, ASXL1, ATM, ATP2B1, ATP5MJ, ATP5PB, ATP6AP2, ATP6V1D, ATP8B2, ATP8B4, ATP9A, BABAM2, BACH1, BCAP29, BCAR3, BCAT1, BCKDHB, BCL6, BLCAP,
BLOC1S1, BOP1, BTN3A1, C2CD2, C6orf62, C7, CACNA1I, CACNA1S, CACNA2D1, CACNG1, CACNG2, CADM4, CALR, CAMK2G, CAPNS1, CAPRIN1, CASP10, CASP7, CCDC33, CCDC40, CCL22, CD47, CD6, CD7, CD84,
CD86, CDC123, CDC14A, CDC14B, CDC16, CDC25A, CDC42EP3, CDH18, CDH2, CDH8, CDHR5, CDKL5, CEBPE, CENPA, CES3, CETP, CGREF1, CHIC2, CHKA, CHRNA4, CHST3, CIAO3, CIB2, CIC, CLDN9,
CLEC5A, CNIH1, CNOT4, CNPY2, CNTLN, COA1, COL10A1, COL4A6, COL5A1, COMT, COPE, COX5B, CPNE6, CRK, CRYBB1, CXCL1, CYP19A1, CYP1A1, CYP2D6, DAXX, DBN1, DCAKD, DDOST, DDX18, DEGS1,
DENR, DIAPH1, DLGAP5, DLX4, DNAJC1, DOT1L, DUSP3, DYRK1B, EED, EFHD2, EGFR, EID1, EIF4EBP1, EIF4G1, EIF5A2, ELF5, ELMO1, EPHA4, ERI2, ESRRA, EVX1, FAM215A, FAM30A, FAM50A, FBXW4P1,
FCAR, FERMT2, FGF18, FGFR1, FGFR2, FH, FLAD1, FLJ11292, FLOT1, FOLH1, FRAT1, FRAT2, FUBP1, FUT2, FXYD3, FYN, GABRA5, GABRG2, GAP43, GARNL3, GAS7, GCAT, GDF2, GFER, GFI1B,
GGTLC2, GK, GMIP, GML, GMPR2, GNAS, GNB3, GNPDA1, GOLGA7, GORASP2, GPATCH3, GPLD1, GPR25, GPRC5B, GPX7, GRAMD1C, GRK3, GSTA1, GTF2A1, GTF2H5, GTPBP4, GUCA2B, GUCY1A2, H2AC6, H2AC8,
H2AZ2, H2BC5, H2BC9, HAMP, HCG4, HES1, HNRNPA1, HNRNPC, HNRNPL, HOXC4, HPCA, HPGDS, HROB, IARS2, IKBKE, IL1B, ITGB5, JMJD6, KHDC4, KIFBP, LAGE3, LINC00574, LINC01558, LRRC41, LSR,
LYRM1, MAPKAPK5, MRM2, MYL9, NENF, NGRN, NIBAN1, NOP14-AS1, NTRK2, OXCT1, PAFAH1B3, PCM1, PIGB, PIP4K2B, POU2F1, PPIG, PPP1R13B, PSME2, PTK2, PTPRC, RAB27A, RAB31, RASA1, RPL39L, RPN1,
SACK1E, SATB1, SKIC2, SMC4, ST6GALNAC2, STAT5B, TEDC2, TFDP1, TIMM17B, TOP2A, TOR1A, TRAM2, TXNL4B, WASF3, ZC2HC1C, ZNF821, ZNF83, ZNF862, ZNF91
